Organism: Homo sapiens
Source: Harmonizome dataset Tahoe Therapeutics Tahoe 100M Perturbation Atlas
Set type: drug perturbation
Association: gene-drug perturbation associations by differential expression of gene following drug perturbation
Measurement: gene expression by RNA-seq

Increased expression (100):
TXNRD1, HSP90AB1, TRIO, POLR2A, PABPC1, XPO1, OGA, PCBP2, SCD, KDM3A, ERRFI1, RAD51B, EEF2, RTN4, MARCHF4, PGK1, KPNA4, STAT1, PRKDC, MYH9, NPM1, CEP192, CAMTA1, CCNL1, PLCB4,
TFPI2, JMJD1C, PHIP, CSDE1, CSNK1A1, RBM39, SREBF2, CRIM1, CAPZA1, KDM2A, OGT, TOP2A, SNRNP200, YWHAZ, EEF1A1, ZNF292, PCNX1, HNRNPA1, ANLN, NFAT5, ANKRD36, CALM2, PRELID2, MED13L, TPM3,
SYNCRIP, SPTBN1, BBX, ENO1, RB1CC1, SMC4, ADAM17, H1-0, DLGAP5, EIF4B, RUSC2, SPAG9, YES1, SRGAP1, PPME1, HMGCS1, MYOF, RAB6A, RPL3, IGF2BP3, KRT18, USP9X, NCAPD2, MKI67, TAB2,
SMCHD1, FDPS, SYNE2, CENPF, BNIP3L, RRM2, TNRC6A, HNRNPA2B1, ARID1A, SFPQ, GNAI3, UAP1, ZMYM2, ADIPOR2, SINHCAF, NCKAP1, ESYT2, CEP250, UBE2H, CTNNB1, KDM7A, KLF7, NUP153, MNAT1, GBE1

Decreased expression (100):
- GAPDH (glyceraldehyde-3-phosphate dehydrogenase)
- AKAP12 (A-kinase anchoring protein 12)
- ITPR2 (inositol 1,4,5-trisphosphate receptor type 2)
- HSPA5 (heat shock protein family A (Hsp70) member 5)
- MTHFD1L (methylenetetrahydrofolate dehydrogenase (NADP+ dependent) 1 like)
- HSP90B1 (heat shock protein 90 beta family member 1)
- OSMR (oncostatin M receptor)
- SHANK2 (SH3 and multiple ankyrin repeat domains 2)
- ACTG1 (actin gamma 1)
- AFF3 (ALF transcription elongation factor 3)
- PRH1 (proline rich protein HaeIII subfamily 1)
- INTS6 (integrator complex subunit 6)
- HMGA2 (high mobility group AT-hook 2)
- RIMS2 (regulating synaptic membrane exocytosis 2)
- PTMA (prothymosin alpha)
- WNT2B (Wnt family member 2B)
- AEBP2 (AE binding protein 2)
- TANC2 (tetratricopeptide repeat, ankyrin repeat and coiled-coil containing 2)
- ZCCHC7 (zinc finger CCHC-type containing 7)
- VCL (vinculin)
- RYR3 (ryanodine receptor 3)
- RPS8 (ribosomal protein S8)
- MDGA2 (MAM domain containing glycosylphosphatidylinositol anchor 2)
- KTN1 (kinectin 1)
- FNDC3B (fibronectin type III domain containing 3B)
- PDLIM5 (PDZ and LIM domain 5)
- NCOA7 (nuclear receptor coactivator 7)
- PATJ (PATJ crumbs cell polarity complex component)
- HLA-B (major histocompatibility complex, class I, B)
- ERO1A (endoplasmic reticulum oxidoreductase 1 alpha)
- FMNL2 (formin like 2)
- THSD4 (thrombospondin type 1 domain containing 4)
- MCL1 (MCL1 apoptosis regulator, BCL2 family member)
- GNB1 (G protein subunit beta 1)
- PITPNC1 (phosphatidylinositol transfer protein cytoplasmic 1)
- CANX (calnexin)
- NEK10 (NIMA related kinase 10)
- EGFR (epidermal growth factor receptor)
- EGR1 (early growth response 1)
- LOC102724023 (glutamine amidotransferase class 1 domain containing 3B)
- GOLGB1 (golgin B1)
- TPM2 (tropomyosin 2)
- WWTR1 (WW domain containing transcription regulator 1)
- DNAH14 (dynein axonemal heavy chain 14)
- R3HDM2 (R3H domain containing 2)
- IER3 (immediate early response 3)
- DOCK5 (dedicator of cytokinesis 5)
- POTEF (POTE ankyrin domain family member F)
- EIF4G3 (eukaryotic translation initiation factor 4 gamma 3)
- TPT1 (tumor protein, translationally-controlled 1)
- EIF5B (eukaryotic translation initiation factor 5B)
- ANKS1B (ankyrin repeat and sterile alpha motif domain containing 1B)
- GRAMD1B (GRAM domain containing 1B)
- ATXN1 (ataxin 1)
- RABGAP1L (RAB GTPase activating protein 1 like)
- PDE10A (phosphodiesterase 10A)
- TPM4 (tropomyosin 4)
- ASH1L (ASH1 like histone lysine methyltransferase)
- PHLDB2 (pleckstrin homology like domain family B member 2)
- CUX1 (cut like homeobox 1)
- EIF1 (eukaryotic translation initiation factor 1)
- CFAP44 (cilia and flagella associated protein 44)
- DNAJA1 (DnaJ heat shock protein family (Hsp40) member A1)
- RPL37 (ribosomal protein L37)
- RPL37A (ribosomal protein L37a)
- ATG7 (autophagy related 7)
- SLC25A37 (solute carrier family 25 member 37)
- TMSB10 (thymosin beta 10)
- AGO3 (argonaute RISC catalytic component 3)
- LRCH3 (leucine rich repeats and calponin homology domain containing 3)
- TAPBP (TAP binding protein)
- HDAC8 (histone deacetylase 8)
- TRIM59 (tripartite motif containing 59)
- MSRB3 (methionine sulfoxide reductase B3)
- DIAPH2 (diaphanous related formin 2)
- SVIL (supervillin)
- RSU1 (Ras suppressor protein 1)
- VIM (vimentin)
- PTPRN2 (protein tyrosine phosphatase receptor type N2)
- PCDH7 (protocadherin 7)
- RPL26 (ribosomal protein L26)
- PDE4D (phosphodiesterase 4D)
- CCND1 (cyclin D1)
- S100A6 (S100 calcium binding protein A6)
- RPL9 (ribosomal protein L9)
- HELZ2 (helicase with zinc finger 2)
- CACNA2D1 (calcium voltage-gated channel auxiliary subunit alpha2delta 1)
- ARMH4 (armadillo like helical domain containing 4)
- TRMT11 (tRNA methyltransferase 11)
- RPS27A (ribosomal protein S27a)
- RPS21 (ribosomal protein S21)
- ST7L (suppression of tumorigenicity 7 like)
- HOMER1 (homer scaffold protein 1)
- IFI6 (interferon alpha inducible protein 6)
- DNAH11 (dynein axonemal heavy chain 11)
- ATRX (ATRX chromatin remodeler)
- GPATCH8 (G-patch domain containing 8)
- PCNX4 (pecanex 4)
- LARP4B (La ribonucleoprotein 4B)
- NTSR1 (neurotensin receptor 1)

Gene set: Posaconazole_NCI-H23
Posaconazole perturbation in NCI-H23 cell line (Tahoe Therapeutics)
